Gene list: Dm1 Mutant Muscle Differentiated GSE103841 2
Species: Mus musculus
Database: Enrichr library RNAseq Automatic GEO Signatures Mouse
Study: GSE103841
Set type: genes differentially expressed between conditions of a GEO RNA-seq study

Up-regulated or higher (250):
Atp2a3, Tgfb2, Anxa3, GM17420, Alox5, Stap1, Mtus2, Fam217b, Zfp169, Skil, Galnt11, Cdh4, Lif, Frem1, Dlc1, Cdo1, Rps27rt, Tbx3, Pcdhga2, Dynlt1-ps1, Slc18a1, 4930518I15Rik, Spry4, Gm3052, Tinagl1,
Klhl29, Ghrl, Egr2, Slco2a1, Adcy2, Sytl4, Gm7336, Rps13-ps2, Herc2, Xpnpep3, Pcdh9, Ptar1, Rc3h1, Cd302, Tnrc6b, CAAA01093181.2, GM43796, Erc2, Sectm1a, Foxn3, Cul9, Sdk1, Taf9, Gm15427, Grik4,
Bicc1, Plekhg1, Gm20431, Gm11585, 4932414N04Rik, Pcdhb18, Eif4ebp2, Efemp1, Marf1, Slc16a12, Pam16l, Tmem178b, Rimbp2, Nwd1, Ubr4, Inhba, Sardh, Cacna1d, Gm9794, Smoc1, Ppargc1b, mt-Co2, Foxo1, Erhrt-ps, Hoxc13,
Zfp583, Zkscan3, Fbln2, Sema4g, Pcdhga10, Nlgn3, Ubb-ps, Ccser2, Htatip2, Gm37102, Tfpi2, Adcy1, Rem1, Zfp369, Gm17132, Rpl37rt, Serpine1, Wdr81, Zkscan1, Samd5, Pnma8c, Cacna1a, P2rx7, Pcdhgb2, Etv3,
Grb10, Kdm5b, Pde7b, Zswim6, Thbs2, Bend4, Afap1l2, Pdcd5-ps, Efr3a, Csmd3, Zkscan2, Fosl2, Bnc2, Ccl25, Apbb1ip, Trrap, Rest, Gm20521, Wdr31, Pcdhb14, Rpl14-ps1, Elmo1, Nynrin, Myof, Sdk2,
Wnt5a, Tesmin, Kazn, Fxyd6, Gm6863, Tln2, Ccl28, Scn3b, Map10, Cd55, Gulp1, Itpkb, Abat, Rictor, Gm7334, Epg5, Tdrd1, Gm42785, Srrm4, Sgsm1, Phf24, Ache, Gm18609, Gm14494, Nid1,
Slc16a3, Kmt2d, Tshz2, Zbed6, Pcdhgb7, Bche, Gm10705, Gpr153, Crlf1, Gm10273, Pid1, Rpl10a-ps1, Loxl2, Sim2, Gstm4, Csnk1d, Nf1, Stat6, RP23-179K7.3, Gm12918, Rab15, Dnah7b, Ppfibp2, Hoxc12, Dnah1,
Colec12, Dgkh, Vav2, Xlr3b, Gm28035, Apba1, Herc1, Pcdhgb6, Prex2, Adamts2, Lrp1, Capn12, AU018091, AC152063.15, Gstp2, Mmp2, Kcne1, Pcdhga9, Dync2h1, Rps6-ps4, Stox2, Mafb, Zfp783, Gm14654, Lpcat2,
Thbs1, Mapk4, Gm7887, RP23-74O12.7, Prkd1, Gm17131, Bgn, Il1rl1, Prickle2, Rpl36a-ps2, Nxf7, Nacad, Lcor, Srcap, Crim1, Vangl1, Hspb8, Ern1, Tmtc2, C1qtnf1, Gm21742, Pcdhga5, Xylt1, Bcor, Pgam1-ps2,
Cadps2, Dnah8, Crebbp, Rpl10-ps1, Pcdhb16, Zfp532, Trmt112-ps2, Zbtb37, Pdzd2, Piwil2, Atp9a, Ar, Arhgef5, Mgl2, Cyba, Hipk2, Itga4, Fzd3, Atp6v0a2, Gm12481, D430041D05Rik, Rps4l, Kat6b, Ccdc8, Aff3

Down-regulated or lower (249):
1110038F14Rik, 1700030C10Rik, Agap3, Agfg2, Agpat4, Ahsa2, Aimp2, Akirin2, Alad, Arpc5l, Asb4, Atp5f1d, Atp5mc2, Atp6-ps, Aven, Bccip, Bex3, Bloc1s2, Btn2a2, Bzw2, Cacnb3, Casp3, Cbx1, Cd109, Cdkl2,
Chchd1, Chmp2b, Ciapin1, Coa6, Commd3, Comtd1, Coprs, Cox5b, Crcp, Ctdnep1, Cwc27, Dcps, Dctn6, Dcun1d5, Ddi2, Ddx59, Dhps, Dio2, Dipk1a, Dmwd, Dnaja1, Dtd1, Dynlt1c, Eaf2, Echdc1,
Eci1, Eid1, Eif1, Eif2s1, Eif3e, Eif3f, Eif4a3, Epb41l3, Epn1, Fads2, Fam53a, Fau, Fbxo22, Fggy, Fh1, Fndc4, Fra10ac1, Fxn, Galk1, Gapdh, Gcdh, Cycs, Gm11847, Gm12895, Gm12896,
Gm28437, Gm28661, Gm3650, Gm4353, Gm6710, GM9747, Gm9762, Gnao1, Gpsm2, Grk2, Gtf2e2, H2-M5, H2-Q6, H3f3a, H4c9, Hars1, Hcfc1r1, Hdgfl2, Hdhd3, Hint1, Hook2, Hoxa4, Hoxa5, Hoxa7, Hprt1,
Hspb6, Dap, Ide, Idh2, Il20rb, Impa2, Inka2, Ino80b, Irx2, Irx5, Isl2, Itpa, Kdg4, Klf16, Kyat3, Lratd1, Maip1, Malsu1, Mcee, Mif4gd, Mkks, Mreg, Mrpl1, Mrpl12, Mrpl15,
Mrpl18, Mrpl21, Mrpl44, Mrps10, mt-Atp8, Mterf2, Mtrf1l, Mx2, Myh7b, Naa20, Nae1, Nbn, Ndufa12, Ndufab1, Ndufaf2, Ndufaf4, Ndufaf5, Ndufb4, Nek3, Nsrp1, Nt5c3, Oxct1, Paics, Pam16, Parp1,
Pdcd5, Pdgfd, Pik3r2, Pip5k1b, Plgrkt, Pltp, Podnl1, Ppia, Ppid, Ppm1g, Ppp1r14c, Ppp2r2b, Ppp2r2d, Ppp2r3c, Prxl2c, Psma1, Psma4, Psmb4, Ptcd2, Ptov1, Pyurf, Qdpr, Qrsl1, Rab3ip, Radx,
Rala, Rbm42, Rcor2, Rex1bd, Rexo2, Rgcc, Rmdn3, Rnf126, Rnf187, RP23-402O17.1, Rpl10-ps3, Rpl10a, Rpl13, Rpl15, Rpl21, Rpl27a, Rpl31, Rps23, Rps6, Rps7-ps3, Rwdd1, Sarnp, Scand1, Scarf2, Sdhd,
Sec61g, Sf3a2, Sf3b6, Sfr1, Shox2, Siva1, Skap2, Slc24a3, Slc25a33, Slc26a9, Smndc1, Smpdl3b, Snrpb, Snrpb2, Snrpc, Ssna1, Steap3, Taldo1, Tceal9, Tfap2a, Thoc7, Timcc, Tmem14c, Tmem254, Tmem70,
Tpmt, Trappc6b, Trir, Trmt11, Tsfm, Tusc1, Uap1, Ube2n, Ube2r2, Ufc1, Vbp1, Vegfb, Vps36, Vps51, Xaf1, Xkr6, Yrdc, Yy2, Zc2hc1a, Zfp385a, Zfp40, Zfp771, Zfp944, Zfyve21
